# isoetarine-5812

Organism: Homo sapiens
Source: Harmonizome dataset CMAP Signatures of Differentially Expressed Genes for Small Molecules
Set type: small molecule perturbation
Association: gene-small molecule associations by differential expression of gene following small molecule perturbation
Measurement: gene expression by microarray

Increased expression (100):
AAK1, ABCA1, ACACB, AKAP12, AMDHD2, AMFR, AQP3, BCL2A1, BMP2, CATSPERZ, CBX8, CD55, CDC42BPA, CDON, CEACAM3, CEMIP, CHEK2, CLCN7, CNNM4, CPS1, CREM, CRYBA2, CRYBB2P1, CTDSPL, CTH,
DMBT1, DNAJC4, DOCK9, DSG3, DYNC1LI2, EGR2, EPAS1, EPM2A, GIT2, GPATCH3, GPRC5A, GSTCD, IFNA14, IFT122, IKZF5, IL11, IL1RN, IL33R, ING1, INO80B, IRF2BP1, IRGQ, ISG20, LYPD3, MAP1A,
MAP7, MFN2, NBEAL2, NGLY1, NUDT6, NUP160, OPCML, OSBP2, OSMR, PAOX, PECR, PEX10, PHF20L1, PHF7, PITPNC1, POLR3D, PPP1R3D, PRB1, PRKDC, PTGES, PTHLH, PTP4A1, RAD23B, SEMA4G, SERPINB3,
SGSM3, SIRT3, SIRT5, SLC17A5, SLC17A7, SLC35D1, SLC7A8, SMOX, SNAPC4, STC1, SYN2, TAGLN3, TFCP2L1, TFF1, TFPI2, TLE2, TMCC1, TSKU, UBTD1, VGF, WDTC1, WWP2, ZFTRAF1, ZNF324, ZNF529

Decreased expression (99):
ACTR3B, ADAM15, ADORA2B, ADRB2, AFAP1, ANG, APOL6, APPL1, ATG2B, BANK1, BTF3P12, C6orf47, CARMIL1, CCDC69, CCN1, CCN2, CDADC1, CEP112, CNKSR1, COQ6, CRIP2, CYP17A1, DET1, DNAJC28, DYNC1I1,
DYRK3, ENTPD5, ERCC2, ERCC8, EXOC5, FAAP100, FOXC1, G0S2, GALE, GBX2, GFOD1, H1-6, H2BC10, HIVEP3, HLX, HYI, IFIT2, IL15RA, ITGB2, JHY, KIAA0894, KLF2, KLF7, KLHL12, LGALS3BP,
LHFPL6, LOC100286895, LRRK1, MAP3K2, MCRS1, MPP3, MYL5, NECAB3, NPM3, NR1H3, OR7E47P, PAFAH1B2, PAQR6, PCSK7, PDE12, PDE6C, PDLIM2, PLCD1, PPDPF, PPP1R3C, PPP2R2D, PRAME, PTX3, RCOR3, RFX7,
RNF25, RUSC2, SCYL2, SENP2, SERPINE1, SLC12A8, SLC22A5, SLC29A2, SNX15, SSNA1, STAC, STBD1, STRN4, TAF15, TCTN2, TENM4, TICAM1, TINF2, TMCC2, TNFSF13, TRMU, WDR18, ZFYVE21, ZKSCAN3
